Gene set: CPC007 HT29 6H-ncgc00165289-01-10.0
Species: Homo sapiens
Database: Enrichr library LINCS L1000 Chem Pert
Set type: genes differentially expressed after treatment with a drug or compound
Resource: https://clue.io/

Up-regulated or higher (63):
- ACTG1 (actin gamma 1)
- AKR1B1 (aldo-keto reductase family 1 member B)
- ANKRA2 (ankyrin repeat family A member 2)
- AOX1 (aldehyde oxidase 1)
- AP1M2 (adaptor related protein complex 1 subunit mu 2)
- APBB1 (amyloid beta precursor protein binding family B member 1)
- APMAP (adipocyte plasma membrane associated protein)
- ARHGAP25 (Rho GTPase activating protein 25)
- ARHGAP28 (Rho GTPase activating protein 28)
- ARPC2 (actin related protein 2/3 complex subunit 2)
- ASB4 (ankyrin repeat and SOCS box containing 4)
- ASMT (acetylserotonin O-methyltransferase)
- ATG9A (autophagy related 9A)
- ATP2B1 (ATPase plasma membrane Ca2+ transporting 1)
- ATP5F1D (ATP synthase F1 subunit delta)
- ATXN2L (ataxin 2 like)
- BAHCC1 (BAH domain and coiled-coil containing 1)
- BEX4 (brain expressed X-linked 4)
- BHLHE40 (basic helix-loop-helix family member e40)
- BLTP1 (bridge-like lipid transfer protein family member 1)
- C1QA (complement C1q A chain)
- C1QB (complement C1q B chain)
- CACNG5 (calcium voltage-gated channel auxiliary subunit gamma 5)
- CAPZA2 (capping actin protein of muscle Z-line subunit alpha 2)
- CCDC106 (coiled-coil domain containing 106)
- CCHCR1 (coiled-coil alpha-helical rod protein 1)
- CCL18 (C-C motif chemokine ligand 18)
- CDC14B (cell division cycle 14B)
- CDC40 (cell division cycle 40)
- CENPS (centromere protein S)
- CEP131 (centrosomal protein 131)
- CLN8 (CLN8 transmembrane ER and ERGIC protein)
- CREB3L1 (cAMP responsive element binding protein 3 like 1)
- CTBS (chitobiase)
- EDEM3 (ER degradation enhancing alpha-mannosidase like protein 3)
- EIF2B3 (eukaryotic translation initiation factor 2B subunit gamma)
- ENPP1 (ectonucleotide pyrophosphatase/phosphodiesterase 1)
- EPS8L1 (EPS8 signaling adaptor L1)
- F11R (F11 receptor)
- FAM149B1 (family with sequence similarity 149 member B1)
- FDFT1 (farnesyl-diphosphate farnesyltransferase 1)
- FGF5 (fibroblast growth factor 5)
- HADHA (hydroxyacyl-CoA dehydrogenase trifunctional multienzyme complex subunit alpha)
- HIC2 (HIC ZBTB transcriptional repressor 2)
- HLA-DRA (major histocompatibility complex, class II, DR alpha)
- HLF (HLF transcription factor, PAR bZIP family member)
- HLTF (helicase like transcription factor)
- HNRNPAB (heterogeneous nuclear ribonucleoprotein A/B)
- HOMER2 (homer scaffold protein 2)
- HTR5A (5-hydroxytryptamine receptor 5A)
- KIF2C (kinesin family member 2C)
- LRRC14 (leucine rich repeat containing 14)
- MYO1F (myosin IF)
- PKP3 (plakophilin 3)
- PNMA2 (PNMA family member 2)
- PSMD9 (proteasome 26S subunit, non-ATPase 9)
- RAC2 (Rac family small GTPase 2)
- RBMX (RNA binding motif protein X-linked)
- SPDL1 (spindle apparatus coiled-coil protein 1)
- TCERG1 (transcription elongation regulator 1)
- TMEM230 (transmembrane protein 230)
- TSC22D3 (TSC22 domain family member 3)
- UBE2J1 (ubiquitin conjugating enzyme E2 J1)

Down-regulated or lower (22):
- ACO2 (aconitase 2)
- ADAMTS2 (ADAM metallopeptidase with thrombospondin type 1 motif 2)
- AHCYL2 (adenosylhomocysteinase like 2)
- APRT (adenine phosphoribosyltransferase)
- BMAL1 (basic helix-loop-helix ARNT like 1)
- DDX27 (DEAD-box helicase 27)
- DTNA (dystrobrevin alpha)
- EID1 (EP300 interacting inhibitor of differentiation 1)
- EYA2 (EYA transcriptional coactivator and phosphatase 2)
- FMO2 (flavin containing dimethylaniline monoxygenase 2)
- HAVCR1 (hepatitis A virus cellular receptor 1)
- IFT81 (intraflagellar transport 81)
- IGF2R (insulin like growth factor 2 receptor)
- LIN7A (lin-7 cell polarity scaffold A)
- NRG1 (neuregulin 1)
- PAH (phenylalanine hydroxylase)
- PDE4DIP (phosphodiesterase 4D interacting protein)
- PHC1 (polyhomeotic homolog 1)
- PPFIBP2 (PPFIB scaffold protein 2)
- PPIA (peptidylprolyl isomerase A)
- SYNRG (synergin gamma)
- TGM1 (transglutaminase 1)
